# SVBP

Organism: Homo sapiens
Source: CM4AI KOLF21J CRISPRi Gene Perturbation Atlas, Harmonizome

Up-regulated genes (286):
MBD2, LY6H, OR13A1, OTOL1, ZNF669, AKR1C2, HTR3B, EIF4EBP1, GSC, BTG1, FRMPD2, IGFL4, CCN3, NDP, OR52N2, ZC3H12B, SNRPB2, ELF4, HAL, SLC6A2, NAA60, MORN3, CNOT2, VTCN1, GPBAR1,
CHRNA2, WSCD2, DSG3, CAGE1, TMEM150A, SLC51B, PLET1, VMA12, ASGR2, STAG1, AIFM3, ODAD3, POLR2F, LPO, GJD2, TMPRSS11F, HYOU1, CIAO2B, LANCL3, PPM1K, RBBP8NL, OCSTAMP, NMUR1, POSTN, NACA2,
CTSE, PTGIR, MSANTD1, PMM1, GH2, TDRD7, ENTHD1, FETUB, SLC6A12, IRX1, KISS1R, CDKN2A, JPH4, GCSAM, H2AC16, PRG4, MS4A13, CCDC87, GNA13, ZNF750, POU3F2, CASQ2, TNS4, COL17A1, PDZRN4,
GPR151, CYP2D6, KIF3B, H2AC8, C19orf85, KLHL6, NHLRC1, HGD, LYG2, RBM34, IL33, WNT7B, TRIM15, BCL2L15, PTPRQ, LOC124903372, PI16, PPP1R27, AMPD1, FGFBP2, IFNE, PDCL2, FAM3D, DSEL, ARSK,
ARGFX, OR2T8, SCRT2, CFAP99, TMEM102, AKIRIN1, CTF1, LCP2, GNA15, CX3CL1, GPR171, GDF6, E2F5, IFIT1B, TMTC1, C2orf80, MINDY4B, CNIH4, TPPP, RNF227, C8orf74, ADAM29, PLG, KIAA1755, TGFBR2,
CORO6, TXNDC8, CNGB1, ANAPC10, EGR3, HSPA1L, CACNA2D2, CLEC6A, MKRN2, DPY19L4, APOBEC4, PRR23A, STXBP3, RNF224, CXCR2, FTSJ1, CARD10, ITGB6, ITGA10, MEOX1, FRMD4B, MYO1A, ERICH4, PCDHGB2, ZCCHC12,
C17orf107, TRPM8, CMTM5, MRLN, CFAP184, CPHXL2, CACNA1S, SLC6A3, LTB4R2, HCRTR2, ZNF804B, CAP1, CYP3A4, RADX, PMP2, C8A, LIG3, RYBP, TAS2R40, CIDEA, MCHR1, FNBP4, GOLGA6A, CLEC9A, TUBB1,
BUB1, STX8, SLC2A2, PSMB3, EIF2AK3, GNAT3, RLBP1, IFT70B, UBE2G2, RAB3C, AAAS, GID4, LAMB4, GGA1, PSG4, SLC22A13, EDN3, HSH2D, DNASE2B, CIBAR2, ADPRHL1, ISM2, STING1, HBD, NARF,
S100Z, TMEM210, DUSP13B, FOXA1, UCP1, SUN3, AKR1B15, ENTPD8, CCN6, LRRN4CL, PSD, OAZ3, CALCA, CREB3L3, NOD2, PLGLB2, GABRD, DNMT3L, COMP, H4C8, PGM2L1, TGM6, TAS2R13, SERINC1, TAF6,
PCNT, PHOX2B, ATP8B4, LAMP3, NOTO, HBZ, KCNE1, SMIM17, N4BP1, ACOT12, MMP1, ELAVL1, PTCHD1, CLVS2, LRRC32, AMBP, CNOT8, ENDOU, CEBPG, ZNF222, PTGER2, SYNPO2L, TPSD1, FOXC2, FBXW9,
EPO, NDST4, TLR4, CYRIA, CFAP65, MS4A4E, ZNF831, SLC35G5, SNTB1, REP15, LMNTD1, NAP1L5, MINAR1, TTC29, SACK1A, SPAG8, SH2D6, MC5R, MAGT1, SLC44A5, DUSP29, ELAVL4, WDR59, MT1HL1, F2RL3,
SYCP2, IHO1, TSGA10IP, OTUD3, PCDHGB1, TMEM132D, FMO2, RGPD3, COX6A2, LRRC53, FATE1
